Gene set: CPC014 HT29 6H-s1176-10.0
Species: Homo sapiens
Database: Enrichr library LINCS L1000 Chem Pert
Set type: genes differentially expressed after treatment with a drug or compound
Resource: https://clue.io/

Up-regulated or higher (67):
BAP1, C11orf71, AKR1B1, CPN2, CAPZA2, SH3BP5, HEBP1, DDX4, DDX28, AP1M2, AHR, ARIH1, CUL4B, ACTG1, RAC2, BLVRB, R3HDM4, DKK3, NREP, ATG9A, DPM2, P4HTM, HTR5A, SPAG7, ATP11A,
ARHGAP28, CDHR1, APBB1, EDEM3, HLTF, ATRAID, APOE, H3C11, TCERG1, UBE2J1, CAPN10, RNH1, ATXN10, HOMER2, FDFT1, CHRNA4, CACNG5, PPIL2, AASS, CALM1, EPS8L1, CUL5, NALF2, BOP1, ARMC1,
EPHA3, PIGB, RBMX, ATP5F1D, CMKLR1, CHMP1B, EHMT1, TSC22D3, CCL5, HNRNPAB, IRS4, CREB1, NFATC3, APBB2, CNPY2, TSPAN3, ALDH3A2

Down-regulated or lower (37):
- AGER (advanced glycosylation end-product specific receptor)
- AGXT (alanine--glyoxylate aminotransferase)
- AKAP9 (A-kinase anchoring protein 9)
- ANK2 (ankyrin 2)
- ANKRD2 (ankyrin repeat domain 2)
- APRT (adenine phosphoribosyltransferase)
- ARHGAP26 (Rho GTPase activating protein 26)
- BABAM2 (BRISC and BRCA1 A complex member 2)
- CACNA1I (calcium voltage-gated channel subunit alpha1 I)
- CAMK2B (calcium/calmodulin dependent protein kinase II beta)
- CAPN1 (calpain 1)
- CD7 (CD7 molecule)
- CDC42BPA (CDC42 binding protein kinase alpha)
- CDH2 (cadherin 2)
- CLOCK (clock circadian regulator)
- DAXX (death domain associated protein)
- DDX47 (DEAD-box helicase 47)
- DENR (density regulated re-initiation and release factor)
- DOCK6 (dedicator of cytokinesis 6)
- FOXG1 (forkhead box G1)
- GAR1 (GAR1 ribonucleoprotein)
- GFAP (glial fibrillary acidic protein)
- GFPT1 (glutamine--fructose-6-phosphate transaminase 1)
- GPAA1 (glycosylphosphatidylinositol anchor attachment 1)
- GUCY1B2 (guanylate cyclase 1 soluble subunit beta 2 (pseudogene))
- ITGB5 (integrin subunit beta 5)
- NAV2 (neuron navigator 2)
- NOS3 (nitric oxide synthase 3)
- NRIP3 (nuclear receptor interacting protein 3)
- OXCT1 (3-oxoacid CoA-transferase 1)
- PPIG (peptidylprolyl isomerase G)
- PSMD10 (proteasome 26S subunit, non-ATPase 10)
- SGF29 (SAGA complex associated factor 29)
- VCAM1 (vascular cell adhesion molecule 1)
- ZSCAN18 (zinc finger and SCAN domain containing 18)
- ZSCAN2 (zinc finger and SCAN domain containing 2)
- ZWILCH (zwilch kinetochore protein)
